Organism: Homo sapiens
Source: Enrichr library Drug Perturbations from GEO 2014
Set type: genes differentially expressed after treatment with a drug or compound
Resource: http://www.ncbi.nlm.nih.gov/geo/

Up-regulated or higher (223):
216342_X_AT, ABAT, ACLY, ANK3, ANXA2, ANXA4, AP2M1, ARPC2, ATP5F1A, ATP5F1C, ATP5F1E, ATP5MC2, ATP5ME, ATP6AP1, ATP6V0D1, ATP6V0E1, BCAS2, BCAS3, BTF3, BZW1, CALM1, CAPNS1, CAPZA2, CBX6, CCT2,
CD24, CD47, CEP15, CKMT1A, CLU, CNBP, COMT, COX6C, COXFA4, CSRP1, CSTA, CSTB, CTNNA1, DAP3, DAZAP2, DBI, DCPH1, DDR1, DKK1, DNAJC12, DSTN, DUSP2, EEF1A1, EEF1A1P9, EEF1A2,
EEF1B2, EEF1D, EEF1G, EIF3E, EIF3L, EIF4A1, EIF4A2, EIF4B, ENO1, ENSA, EPCAM, ESR1, ETFA, FBP1, FLOT1, FTH1, FTL, FTO, GABARAPL2, GAS2L1, GATA3, GNAS, GNG5, GPI, H2AC19,
H2BC21, H2BC5, H3P6, HEBP1, HNRNPA1, HSP90AB1, HSPA1A, HSPA1B, HSPA8, ID1, ID2, ID3, IDH2, IL1R1, INSIG1, KRT18, KRT19, KRT8, KRT81, LDOC1, LGALS3, LITAF, LOC100093631, MAGED2, MATN2,
MDH2, MGST3, MIF, MLPH, MMADHC, MORF4L1, MT1F, MT1HL1, MT1X, MT2A, MXD4, MYL12B, MYL6, NACA, NAP1L1, NELL2, NIPSNAP1, NME1-NME2, NOP53, NPM1, NPTN, OAT, PABPC1, PABPC3, PCMT1,
PDCD4, PEBP1, PFDN5, PGK1, PIK3R3, PLEKHF2, POMP, PPP1R3C, PRDX1, PRDX2, PRKAR1A, PRR5-ARHGAP8, PVALB, RAB11A, RAB1A, RAB2A, RAB6C, RAB9A, RACK1, REEP5, RHOB, RHOC, RLIM, RPL10A, RPL11,
RPL12, RPL13, RPL13A, RPL14, RPL17, RPL18AP3, RPL23, RPL24, RPL27A, RPL28, RPL29, RPL3, RPL31, RPL35, RPL35A, RPL37, RPL37A, RPL39, RPL5, RPL6, RPL7, RPL8, RPLP0, RPLP0P6, RPLP1,
RPLP2, RPS10, RPS11, RPS13, RPS14, RPS15, RPS15A, RPS17, RPS18, RPS19, RPS23, RPS25, RPS27L, RPS28, RPS3A, RPS4X, RPS5, RPS6, RPS7, RPS8, RPS9, RTL8C, RTN4, S100A11, SELENBP1,
SELENOP, SKP1, SLC25A6, SNCG, SORD, SOX4, SPDEF, SRP14, STK26, STS, TACSTD2, TBC1D9, TMSB10, TMSB4XP8, TPT1, TSC22D1, TTC3, TUBA1A, UBB, UBE2E1, UQCRB, VAMP8, YWHAB

Down-regulated or lower (156):
221798_X_AT, ACTB, ACTG1, ADD3, AGR2, ANP32B, ARL3, ARL6IP1, ARPC1B, ATF4, ATP5MC3, ATP5MF, ATP5MG, ATP5PO, AURKA, BUB3, CALM2, CANX, CCNB1, CCNI, CD63, CD9, CDC20, CDK1, CDKN3,
CERS2, CFL1, CHCHD2, CKAP4, CKS1B, CKS2, CLTC, COX6B1, COX7C, COX8A, CSNK2B, DNAJA1, EBP, EIF1, ELF1, EMP2, ERH, FAM120A, FAU, FKBP4, GAPDH, GARS1, H1-0, H2AX, H2AZ1,
H3-3B, HDGF, HINT1, HMGB1, HMGN2, HNRNPAB, HNRNPK, HSP90AA1, HSP90B1, HSPB1, HSPD1, HUWE1, IER3, IGFBP4, IRAK1, JPT1, JTB, KPNA2, LAPTM4B, LASP1, MARCKSL1, MCM7, MEA1, MIR1244-2, MTHFD2,
MXRA5, NHERF1, NOMO3, NUCKS1, OAZ1, PCBP2, PCLAF, PCNA, PERP, PGAM1, PGRMC1, PKM, PPIA, PPIF, PRC1, PTGES3, PTMA, PTP4A2, PTTG1, RAB31, RAB5IF, RAN, RPL13AP5, RPL23A, RPL38,
RPL41, RPS16, RPS17, RPS2, RPS20, RPS21, RPS26, RPS27, RPS27A, RPS29, RPSA, RRM1, RRM2, SCD, SDC2, SEMA3C, SET, SHMT2, SLC25A5, SLC39A6, SNRPB, SRSF2, SRSF3, SSR4, TAF10,
TBCA, TFF1, TFRC, TMBIM6, TMEM106C, TMEM164, TOB1, TOMM6, TOP2A, TPBG, TPD52L1, TPM1, TRMT5, TSPAN13, TUBB, TUBB4B, TYMS, UBC, UBE2C, UBE2S, UQCR10, UQCRFS1, UQCRQ, VDAC2, W26593,
XBP1, XRCC6, YBX1, YWHAZ, ZNF706, ZWINT

Set: tamoxifen homo sapiens gpl96 gds2367 chdir
Study: GDS2367
